haloperidol-6203
Homo sapiens, Harmonizome dataset CMAP Signatures of Differentially Expressed Genes for Small Molecules

Set type: small molecule perturbation
Association: gene-small molecule associations by differential expression of gene following small molecule perturbation
Measurement: gene expression by microarray

Increased expression (100):
MTCP1, TMEM63A, PRDM10, NLRP1, CACNG1, SLCO3A1, CTDSPL, SULT4A1, RPL10L, TNK1, MPP2, BTNL3, SERHL2, GYPB, PTCRA, SLC4A4, CDC14B, KIR2DL5A, APBB2, RASAL2, IL18RAP, SIRT4, ZNF280B, RASGRP2, ERBB4,
TK2, AGMAT, CD36, PCNX2, MCAM, BIN1, FADS3, CLDN17, HROB, IL36G, MCFD2, PPIL2, STRA6, PCSK1, ITIH4, MST1L, ADARB1, AQP9, CORO1B, SPEF1, CD1A, KIAA0040, MYL4, PCLO, GEMIN7,
UGT2B15, PIN1P1, RABEP2, PLAC4, MED25, SLC4A5, SPDEF, TAAR2, PVRIG, CAMK4, HSF2BP, HRH4, GULP1, MUC3A, MSX1, RAB13, SLC44A1, C1orf115, ADCK2, RETREG1, ZBTB7A, TUBB1, PLAAT4, TTC38, EPYC,
PTPRF, FANCA, ADRB3, ABCB4, ANO2, ECM2, TRIO, ARVCF, ABCC3, CLCN4, GAST, DNAJA4, DNAJC1, LTBP2, CD68, PRLR, TCF4, DLG5, NOS1, CSF1, CCDC57, BTRC, LOXL3, TFDP3, HOXC11

Decreased expression (97):
- TMOD1 (tropomodulin 1)
- RANBP17 (RAN binding protein 17)
- MYO1E (myosin IE)
- ACP6 (acid phosphatase 6, lysophosphatidic)
- TNNT1 (troponin T1, slow skeletal type)
- OMG (oligodendrocyte myelin glycoprotein)
- SLC1A3 (solute carrier family 1 member 3)
- NT5M (5',3'-nucleotidase, mitochondrial)
- PHC1 (polyhomeotic homolog 1)
- GLCE (glucuronic acid epimerase)
- ZDHHC14 (zDHHC palmitoyltransferase 14)
- RUSC2 (RUN and SH3 domain containing 2)
- MAB21L4 (mab-21 like 4)
- LIN7A (lin-7 cell polarity scaffold A)
- DHRS11 (dehydrogenase/reductase 11)
- DYRK3 (dual specificity tyrosine phosphorylation regulated kinase 3)
- OLAH (oleoyl-ACP hydrolase)
- TSPYL2 (TSPY like 2)
- CTSV (cathepsin V)
- FOSL1 (FOS like 1, AP-1 transcription factor subunit)
- ATG9A (autophagy related 9A)
- SCAI (suppressor of cancer cell invasion)
- ADGRG2 (adhesion G protein-coupled receptor G2)
- TBKBP1 (TBK1 binding protein 1)
- RHBDF2 (rhomboid 5 homolog 2)
- HERC3 (HECT and RLD domain containing E3 ubiquitin protein ligase 3)
- ZNF219 (zinc finger protein 219)
- SARS2 (seryl-tRNA synthetase 2, mitochondrial)
- FJX1 (four-jointed box kinase 1)
- CHM (CHM Rab escort protein)
- IQSEC2 (IQ motif and Sec7 domain ArfGEF 2)
- ZNF76 (zinc finger protein 76)
- AOPEP (aminopeptidase O (putative))
- ERCC2 (ERCC excision repair 2, TFIIH core complex helicase subunit)
- H1-5 (H1.5 linker histone, cluster member)
- METTL2B (methyltransferase 2B, tRNA N3-cytidine)
- MIR22HG (MIR22 host gene)
- SEMA3G (semaphorin 3G)
- HTRA1 (HtrA serine peptidase 1)
- SUGP1 (SURP and G-patch domain containing 1)
- ZBED8 (zinc finger BED-type containing 8)
- GABRA4 (gamma-aminobutyric acid type A receptor subunit alpha4)
- GNG11 (G protein subunit gamma 11)
- WDR25 (WD repeat domain 25)
- RSAD1 (radical S-adenosyl methionine domain containing 1)
- ZNF226 (zinc finger protein 226)
- KIR2DS1 (killer cell immunoglobulin like receptor, two Ig domains and short cytoplasmic tail 1)
- ADGRE1 (adhesion G protein-coupled receptor E1)
- TSPAN2 (tetraspanin 2)
- H3C8 (H3 clustered histone 8)
- CDK20 (cyclin dependent kinase 20)
- ASGR2 (asialoglycoprotein receptor 2)
- CPNE7 (copine 7)
- PIM2 (Pim-2 proto-oncogene, serine/threonine kinase)
- WDR33 (WD repeat domain 33)
- PROCR (protein C receptor)
- HEMK2 (HemK methyltransferase 2, ETF1 glutamine and histone H4 lysine)
- LIN7B (lin-7 cell polarity scaffold B)
- ZFHX4 (zinc finger homeobox 4)
- DYNC2H1 (dynein cytoplasmic 2 heavy chain 1)
- TRIM9 (tripartite motif containing 9)
- PRKCE (protein kinase C epsilon)
- REPS2 (RALBP1 associated Eps domain containing 2)
- MPZ (myelin protein zero)
- DBF4B (DBF4B-CDC7 kinase regulatory subunit)
- XRCC3 (X-ray repair cross complementing 3)
- TBC1D17 (TBC1 domain family member 17)
- MYO15A (myosin XVA)
- TRAPPC14 (trafficking protein particle complex subunit 14)
- STBD1 (starch binding domain 1)
- XAB2 (XPA binding protein 2)
- ZNF345 (zinc finger protein 345)
- CUX2 (cut like homeobox 2)
- EFL1 (elongation factor like GTPase 1)
- SALL2 (spalt like transcription factor 2)
- PARP16 (poly(ADP-ribose) polymerase family member 16)
- SLC25A22 (solute carrier family 25 member 22)
- IFIT2 (interferon induced protein with tetratricopeptide repeats 2)
- PTPRS (protein tyrosine phosphatase receptor type S)
- ZC4H2 (zinc finger C4H2-type containing)
- NEUROD4 (neuronal differentiation 4)
- NAA80 (N-alpha-acetyltransferase 80, NatH catalytic subunit)
- TAB1 (TGF-beta activated kinase 1 (MAP3K7) binding protein 1)
- ECM1 (extracellular matrix protein 1)
- TIMM50 (translocase of inner mitochondrial membrane 50)
- ZCWPW1 (zinc finger CW-type and PWWP domain containing 1)
- MFSD12 (major facilitator superfamily domain containing 12)
- MXD3 (MAX dimerization protein 3)
- PSG4 (pregnancy specific beta-1-glycoprotein 4)
- CD1C (CD1c molecule)
- SLC10A3 (solute carrier family 10 member 3)
- HYAL3 (hyaluronidase 3)
- EFNA4 (ephrin A4)
- RNPEPL1 (arginyl aminopeptidase like 1)
- PRKCZ (protein kinase C zeta)
- BAHD1 (bromo adjacent homology domain containing 1)
- GPRIN2 (G protein regulated inducer of neurite outgrowth 2)
